Organism: Homo sapiens
Source: CM4AI KOLF21J CRISPRi Gene Perturbation Atlas, Harmonizome

Up-regulated genes (273):
DUSP4, TAS2R19, SOWAHB, CISH, TENM2, FUT6, AKR1C3, PDYN, DOK7, INSRR, CYP4A22, TDRD6, PDE7B, TYRP1, DYNC1I1, UGT1A5, SLC3A2, TMOD4, NPAS4, CATSPERZ, OR10H1, DCDC2B, PCF11, IZUMO3, SLC26A4,
IRAG2, LCNL1, SNAPC1, C9, CCDC17, APOBEC1, ZNF573, MPZL3, TNFRSF6B, NSDHL, P2RY6, MS4A5, RPL12, CDSN, IMPG1, NEU4, CRYBA4, SST, PRR18, FGF16, SH3TC1, SAA4, CRHBP, FBXO31, RPL9,
PRR15L, SFTPB, CCL28, PLAAT4, GIMAP4, FUCA1, ANXA10, BMP2, FAM228A, ATOH1, ARHGAP20, HBG2, FHL5, SH2D6, BLOC1S3, MLNR, DDX23, B3GNT6, MAP3K12, RGPD4, ZNF287, SMIM14, PGM5, SH2B1, METTL25,
OR2T8, C1R, BTNL2, GLIPR1L2, GPR22, PRCC, TUBB8, TRIM67, CACNG3, KLK6, C20orf204, TTC17, METAP1, INHBE, ATP2B1, RPL18, APBB1IP, SPINK6, OR52N5, PAX3, RRS1, EBF2, NIPSNAP2, PDK4, AMBP,
SIX2, CD96, SLC22A25, AVPR1A, TMEM275, PI4KA, CALR3, BCAR3, ANKRD7, TBX10, KCNH3, ACTL8, THSD8, APOE, RPSA, TSPAN8, MTX2, POLR3B, NXPH4, EIF2AK4, CIITA, RP9, RFWD3, SHISA4, BAHD1,
ACVRL1, ERLN, PSAT1, PCDHA13, IGFL3, RNF114, MSX2, NPPA, TICAM1, KRTAP4-1, NUP210, SOSTDC1, CABCOCO1, LYPD5, TNFAIP3, BRIP1, TRPV1, ZNF607, C22orf31, ZNF560, FXYD2, TPT1, CBY2, CALHM5, C4orf36,
ALDH1L2, PCDHB7, CCDC170, C10orf71, PABPC1, RPL5, PIK3C2B, MST1, ZMYND19, FTL, RAB41, PRR22, SLC45A2, TIMD4, SLC7A9, RPS12, SEC23IP, PBLD, NOTCH2NLA, RARG, TMEM176B, LARP4B, TMEM82, PABPC1L2B, DNASE2B,
ATG4D, GPR137B, C2orf15, GMCL1, IBSP, YARS1, SARDH, RPS27A, P4HTM, DROSHA, MYO1D, CLCNKA, PRH2, ACAA1, LOC124903233, SH3TC2, ASCL5, MT4, FAM181B, OR52E4, WASF2, RPL41, PRKD3, CRYBA1, SHC2,
PCYT2, VWA7, LOC122319696, ACTG2, PTPRQ, NANOGP8, KCNG3, TMEM126A, SCGN, MPIG6B, IRX1, NUDT17, XNDC1N, PROC, GAD2, RPL28, CAGE1, NXPE1, CRYGA, SLC7A6OS, KCNK3, GNRHR, MOGAT3, PIGO, TNFSF10,
ANO3, CGGBP1, NKX6-2, MT1G, CCER2, GPR149, SPATA3, SEPTIN6, OXT, RPS23, GABRG3, RHCG, UFC1, NUTM2D, OR6A2, TBX18, GNG5, RPS14, ZNF384, TACSTD2, IL18R1, KLB, FOXN4, RPL37, SERPIND1,
CARNS1, SERPINB4, RPL10A, MYO1G, DYNLT5, OLIG2, NDST4, EBPL, FOXL1, HGD, QRFPR, PIGC, SERPINA5, LRRTM1, RAC1, APBB3, CD1C, EIF4EBP3, H4C13, SLC25A34, YIPF7, THBD, NOD2

Silenced gene: GFER
